siControl treated with E2 3 hrs GSE28006 mcf7:487
Homo sapiens, Enrichr library MCF7 Perturbations from GEO

Study: GSE28006
Set type: genes differentially expressed in MCF7 cells after a perturbation
Resource: http://www.ncbi.nlm.nih.gov/geo/

Up-regulated or higher (301):
A4GALT, ABCA3, ABHD17C, ABTB2, ACTG2, ADAMTS4, AEN, AGR3, AKAP1, AMD1, ANKRD33, ARHGAP36, ARHGAP45, ARHGEF18, ARK2C, ASB13, ATG7, B3GALNT1, BATF, BHLHA15, BLK, BMP7, BOP1, BRIX1, BST2,
BYSL, C16orf78, C19orf44, C1orf216, CA12, CA2, CALCR, CAVIN2, CBARP, CCDC144CP, CCDC88C, CCDC89, CCND1, CDH26, CDT1, CELA2A, CEMIP2, CEP126, CHCHD4, CHID1, CHSY1, CIART, CISH, CLDN2, CLLU1-AS1,
COA7, COL3A1, CRB1, CRKL, CSTF2T, CXCL12, CYP11B2, CYP24A1, CYP26B1, DCUN1D3, DDX10, DDX21, DEPTOR, DKC1, DPYSL4, EEIG1, EHD1, EIF2B3, ELF1, ELOVL2, EXOSC4, FAAP100, FAM234B, FGD3, FITM2,
FJX1, FKBP4, FLVCR2, FOS, FOSL2, FOXC1, FOXO3, FUT4, GALNT4, GATC, GDF15, GDPGP1, GEMIN4, GFOD1, GFOD2, GGA2, GINS3, GJB4, GLA, GLDC, GPR176, GPR68, GREB1, GSK3A, GTPBP4,
H2AC4, H4C7, HDAC2, HEATR1, HERC5, HERC6, HEY2, HLA-DRB1, HLA-DRB5, HLA-DRB6, HMGXB3, HPX, HS3ST3A1, HSCB, HSPB8, HTN1, IFI27, IFI6, IFITM1, IFITM3, IGFBP4, IL17RB, IMP3, IQGAP3, IRS2,
IRX3, ISG15, ISG20, KCNF1, KCNK6, KICS2, KIF21A, KLF9, KLK11, KRT13, LAMTOR4, LHX4, LIMK1, LINC01291, LINC01340, LINC02209, LOC100190986, LOC642929, LOC729680, LOXL4, LTO1, MAK16, MAMLD1, MAP6D1, MARVELD1,
MAT2A, MBOAT1, MDH2, MICB, MIR1224, MIR1256, MIR1302-6, MIR130B, MIR298, MIR503HG, MIR548H4, MIR601, MIR640, MPV17L2, MRPL15, MSMB, MYB, MYBL1, MYC, NCOA4, NDUFAF4, NEUROD6, NHERF1, NIP7, NMRK1,
NMS, NOP16, NOTCH1, NRIP1, NXT1, OLFML1, OR5C1, OR6N2, OVOL2, PABPC4L, PAK1IP1, PAPOLG, PARP10, PDCD2L, PDZK1, PES1, PEX11A, PGCKA1, PGR, PHF23, PIM1, PLD5, PLD6, PLOD2, PNP,
POLR1C, POM121C, PPP2R5A, PPRC1, PRR18, PRSS23, PSG10P, PSMB10, PTRH2, PUS7, RAB21, RAB31, RAPGEFL1, RASGRP1, RBMXL3, RCL1, RET, RHOU, RHPN2, RNF150, RPF2, RPP40, RPS12, RRP15, RRS1,
RSL1D1, SAMD9, SERPINA3, SETD4, SETDB2, SGK1, SGK3, SH3GL1, SIAH2, SIK3, SLC16A6, SLC22A5, SLC25A19, SLC25A22, SLC2A1, SLC7A5, SNAPC4, SNHG10, SNHG15, SNHG17, SNORA24, SNORA27, SNORD116-27, SNORD32A, SNORD42A,
SNORD56, SNORD71, SPIB, SRF, ST8SIA6, STC1, STC2, SUGCT, SVIP, SYBU, SYNDIG1, TBATA, TFAP2C, TFAP4, TFF1, TFF2, TFF3, TFRC, TGFA, TGIF2, THBS1, TIFA, TIGD5, TIMM8A, TIPARP,
TMC2, TMPRSS11A, TPBG, TPD52L1, TRABD, TSKU, TSSC4, TST, TUBB2B, TULP1, TWNK, U2AF1, UCK2, UGCG, UGT1A9, UIMC1, ULK1, URB2, UTP4, VEZF1, VWF, WDR12, WWC1, XBP1, ZNF239,
ZNF740

Down-regulated or lower (299):
CCDC22, SH3BP5L, CCNA2, NFE2L2, JOSD2, PCSK1N, KCNJ8, ABCA2, GRAMD2B, TMEM54, DDIT4, JUNB, AXIN2, SESN1, MAN2B1, FBRS, NFIB, TK1, MAPK12, ATXN7L3, DLGAP5, PSCA, NECTIN4, PI4KAP1, DMTN,
AHSA2P, TGFB3, CALCOCO1, RNF19B, ZNF362, IFT20, BRICD5, GDE1, DHX38, CDCP2, ODAD2, MED12, CABLES1, EPHX2, CLCF1, ZNF609, SAFB2, NR1H2, SERINC2, TROAP, LOC113230, CTSF, ABHD4, LINC01089, PTMS,
ID1, INAVA, TLE2, SQOR, CCDC120, INPP5E, BTG2, HECTD4, LYN, SACK1C, ANKRD50, ITIH1, C1orf122, ACP2, DBP, GPC4, TENT5B, CAMK2N2, PEBP1, PLBD1, PPP1R14B, LOC644936, TMUB1, GTF3C1, LOC100134091,
MIR147A, GPR146, HIGD1B, ZER1, ZNF750, ARID3A, PIK3C2B, G6PC3, CTSK, SPMIP5, S100A16, LDOC1, TRIM25, KHNYN, DUSP19, APCDD1, GHDC, ADCK5, SPRING1, NELL2, SCARNA27, CYP1A1, ARID5B, FAHD2B, TMEM106C,
GNE, CHP1, ANO8, MMD, TPST1, SCAMP5, RNF43, MIR372, S1PR3, TMEM39B, RNF40, ENO1-AS1, GRHPR, NCAPD2, ACAD11, ADGRG1, PPL, PARP2, TMEM132A, ZIC4, C22orf39, CRTC2, TMEM121, PKMYT1, SH2D4A,
SYTL1, CALML6, MLF2, CLPTM1, TMEM250, SWSAP1, SLU7, ILF3-DT, MAP2K6, CABIN1, SPDEF, LRATD1, PLXNA1, TRIQK, DPYSL2, SOX9, KANK2, MIR2276, HOXB7, CAMK1, TTK, COL9A2, DOCK8-AS1, CEL, KRT31,
HSF1, DGKQ, PPP1R35, SHISA8, EPHX1, RTL10, ARMC7, SPACA6, ZNF204P, ANKHD1-EIF4EBP3, CNOT3, ENC1, NOXA1, CNOT12, MID1IP1, CMTM6, KDM5C, TBR1, AP5S1, LHX2, XAB2, MAN2C1, PCIF1, APOBEC3B, BTBD6,
SPIRE2, TRAFD1, GRB7, MTHFSD, TAS2R7, UPK3B, ZFPL1, AMOT, PSMD11, MGRN1, LOC100131107, RNF144B, SH3BP4, MRTFA, MIB2, ADAT3, PMF1, DTX3, METRN, AKAP9, ID2, CLDND2, GALM, DMRTA1, MIR371A,
GPAA1, MED25, YY2, EHBP1L1, CITED2, RHOBTB2, BTG1, DMWD, PKD1L1-AS1, ESPN, SALL4, FZD2, LMF2, TSC22D4, MVD, PRRT3, PCGF2, MIR1255B1, ITPK1-AS1, HDGF, PCA3, EDC3, MRPL12, RFX1, FIRRM,
C8orf82, LMAN2, FAM170B, TPM4, SFN, CTDSP1, GLCE, GNB2, MXD3, BCL9L, NUDT14, LRRC75B, LMOD3, ASF1B, LMNTD2, KIF4A, VPS9D1, LOC340357, MLLT11, CTSZ, MKRN2, MSX2, RBMS2, GRHL3, FAM171A2,
CAMK2N1, CRIP1, AMH, TP53INP1, TRAPPC14, KCNA2, GIGYF1, CDK6, BCL2L1, BCL3, KIFC1, PSME3IP1, NFIX, PLXNA3, BIN1, TICAM2, MCM5, TTC31, BIK, ECEL1, RNU105C, RAB26, UBAP2L, RNPEPL1, IDUA,
NFKBIL1, SUSD6, ATAD2, ZDHHC12, PACS1, ZNF524, SMG9, C3orf52, BBLN, TMEM238, SETD1A, PRAMEF6, NAA60, BCL2L2, RBM42, NAGLU, TNFRSF11B, TMEM209, SUFU, TRAF3IP3, SNORA51, IQCE, HCAR1, NIPSNAP1
